# Increased resistance to drug in BxPC-3, Gemcitabine 25.0 nM

Organism: Homo sapiens
Source: BioGRID ORCS
Library: SAM v1 (Zeomycin) (CRISPRa, activation, SAM (NLS-dCas9-VP64/MS2-p65-HSF1))
Format: Pool, positive selection
Genes scored: 23725
Analysis: Log2 Fold Change (L2FC)
Hit criterion: Score.2 (p-Value) < 0.01
Study: Ramaker RC (2021), PMID 34049503

Activation of the hit gene confers resistance to gemcitabine in a Bx-PC3 cell background

Hits (1011):
CDADC1 COL6A1 EN2 CCT2 FDFT1 SCARF2 TCAIM MAN1B1 GRAMD2A NCDN NRARP GRIN2B ADCY9 SLC9D1 PLEC SPMIP6 COPS6 MPDZ FXYD1 SMAD1 PSD3 CAPN2 AMOTL2 SLC39A8 COQ10A
NKX2-3 INAFM1 ITGB1 OR2AK2 KCNMB2 GDI2 TBL1XR1 C10orf88 NUCB2 SLC39A14 CCDC57 NSFL1C ATP2A3 ZNF331 DDAH1 ACTL6A USPL1 HRH1 KCNE3 ADIPOR1 TGFBR2 SLC22A9 AADACL3 TPI1 PCDHB3
ZFPL1 ORC4 BCAT1 TP53I11 MEGF10 FCGR3A SOX7 SLC16A11 FUT9 COL11A2 MID1IP1 CDK3 RXRB GZF1 PTP4A3 IQCC ZDHHC17 HES6 ADAMTSL3 SMARCD2 NDUFS4 CHCHD10 NFATC1 FOXB2 LCMT2
TFAP4 DCUN1D4 RPL7A WDR26 KCTD7 NDNF ARHGAP40 TULP3 NTNG1 PHF21B ZNF22-AS1 GLCE HNRNPA3 RBFA SNX16 USP53 SENP5 OR4D11 SLC39A3 MEF2D SCFD2 RPS29 BIRC2 SLC52A2 ADIPOR2
LMBRD2 MCM7 ARRDC2 R3HDML ITGAX EPB41L5 ISOC1 B4GALNT2 TRAPPC9 RANGRF LY6G6C KTN1 RBCK1 A1BG SLC26A9 CDON NOXA1 AQR SIMC1 TMEM219 ASGR2 KIZ VWDE IRF2BP2 C19orf12
C1orf216 PTCH1 IL11RA NCS1 HSPG2 NKAIN2 ACKR4 PRR5-ARHGAP8 GSTCD KCTD1 HADHA SLC6A7 VMA12 LCN15 ARHGEF7 INIP LMO3 STX3 ZDHHC9 NEK11 PALD1 TRIM34 FBXL15 RRP9 LRRC75A
ZMAT1 CEACAM4 CASK BOLL DDX20 SLC25A2 ZDHHC5 CPS1 B3GLCT SLC41A3 PNMA1 EEF1A1 PPFIA2 PSPC1 EXOC3L2 PCDH8 RASGRF1 ACTR10 SBNO2 ZCCHC4 NRSN2 VPS18 KLF16 ZNF669 ARHGAP25
PLD3 PPME1 SCML4 CA4 PLCE1 ASCL2 REEP1 LARS2 DNAJB7 SP3 USP3 CDC42EP3 LSS SCAMP3 ATP6V1A ATP10D TUBB2A FGFR3 ACTG1 LCORL RIPPLY1 PKM WNT2B EPB41L3 MCUB
ANKFN1 SEZ6L ACBD5 SSTR5 TMEM164 ESRRG TSGA13 ZNF282 MATR3 SREBF2 RBM44 HNRNPF PI4KA FBXL7 YWHAH SLC26A8 ARHGEF35 LIG4 UBE2H AXIN2 CNR1 CDH23 RGL2 PLCH2 ZNF852
STUB1 NR1D2 CAB39L OSGIN2 STX18 CRTAC1 GSTA4 TAF6 TAFA4 ZNF596 NKX3-1 RNF121 CCDC82 TRIM17 MAP3K7CL CHRDL2 FCN1 RPL5 FCN2 PMEL IFRD1 BEAN1 DYDC1 TMEM132D TTI2
PLD2 USP33 KCNIP4 OSBPL2 DNMT3A RAB39A CAMK2B RNASE10 DAB2IP SLC49A4 TBC1D3F QRFPR MS4A13 RASSF2 ASB11 PRKACB PPM1K SLC35G3 SLC16A2 GNPTAB SNX8 NHSL2 HMGB2 SEC24B VPS36
NCAN ARID3A GPR68 FAM168A ARMC5 AWAT1 MTA2 CCKAR ABHD8 CBS PODN PFKM IFNB1 ZNF79 STMND1 GMEB2 OLFML2A U2SURP PRKAR1A DAGLB LILRB1 CORO1C LIFR MKLN1 CTSE
ERBB2 TESPA1 TMCO5A MDM2 TKT DOC2A PDE11A KLHL41 SPAG1 PLEKHG6 LATS2 CCNB3 WHAMM SYT6 ZNF469 MAP2K3 ODAD1 ATP6V0E2 RRAS GMNN ARHGAP12 REC8 ZNF580 REEP4 HTR3D
DELE1 NREP FBXO47 AFF4 CAPN10 GDF2 URGCP LRRC43 ANXA2R GPT2 ZNF839 TMEM167A BNIP3 EHBP1 PCDH19 PREX2 RSPO2 APOBEC1 PALLD TRIM15 SLC25A24 UCN3 SARM1 SARDH DMXL2
ARHGAP32 OR8D4 LRTM2 MROH5 MACROD1 AURKC PIN1 CERS5 WFDC3 STIL SSTR3 RBM10 FAM170B PTH2R ZNF454 MIER2 IL6R TPBG FAM9A HMOX2 ENOSF1 TMEM106B SPINDOC MYO16 ARID1B
GPR85 DEFB121 CLUH PHLPP1 CEP112 TXNL4A HTRA2 RAD9B NIPSNAP1 TPP1 TMEM178B FCGRT DNAJA4 PATE3 IQCH NR1D1 RHOXF1 MLH3 SCNN1D UBL4B PRNP SLCO4A1 BLCAP RAB38 FARP2
RNASE3 BBC3 IRGC ACSBG1 GALNT5 PABPC1L NCF4 MC5R ANKRD20A3P PKD2L1 DDX60 HSPA8 XPO5 MYL12A CHSY3 RPL17-C18orf32 SGK3 LRRC26 DACH2 IL18BP TIPARP OR13A1 UHMK1 IMPA2 PRKACA
DRG2 HOXB3 PPP1R17 FAM13A OGN MYO6 KCNC2 PGAP1 COG5 SPACDR H1-10 FGF22 ANTXR2 MCRS1 PECR TMEM145 EML2 TEKT1 RAD17 CLDN10 FGFRL1 CD2AP PENK ZNF208 APOA2
PRR12 IFT57 TIAM1 ATOH8 MIR1915HG APEX2 SYNGR1 MSR1 USP9X MYADM RIT1 PKD2 GLMP LRRC3 FAM24B SLC25A25 KCNC4 NAV2 JAML SAPCD1 TAPBP APC2 GJB1 SLC25A14 AOC1
SEMA7A NFIC MAML1 HOXA11 AKT1S1 OR6Y1 METTL9 TSKS SPG11 ZNF800 DRGX LGSN LLGL2 CLEC7A S1PR5 CXCR5 SP6 TAS2R31 CCDC149 PPIE HLA-DOB OR51F1 TTI1 IFT43 GCSAM
OR6C74 GCFC2 HIC1 SLC9A3 ANKRD42 BCL2L12 DRD5 NDRG4 DYSF SLC27A1 CD300LG PROM2 SLC35C1 AGBL5 TMEM105 SLC33A1 SLC30A9 TAB1 UBTD2 PAM ENOX1 CD300LD NFKBIZ SLITRK5 COL2A1
SLC44A3 LINGO3 ANXA4 ARFRP1 JARID2 PABPC5 CRHR2 SLC1A5 DUSP21 KPNB1 SOX18 TAMM41 CDC42BPA PDLIM5 SCAMP2 NFRKB SRSF8 ZFTRAF1 CUX1 ZNF804B MRPL23 SPSB2 SH3BP5 EFNB3 CISD1
ZNF114 ZNF18 H3C12 CT45A7 ARL15 COLEC11 MAD2L1BP PRSS21 NOP9 PICALM BEX2 STYK1 RAB3IP TCERG1L HMBOX1 ANTXR1 GCNT3 GLE1 RSPH9 FUT7 RFX6 SIGLEC1 COPG1 KMT5B SLC1A2
HTR6 KEAP1 IL19 RNF111 WNT9B KANSL1 LATS1 RGS11 PRKAR2B RNF34 SMIM22 RAET1E N4BP2L2 DDI2 EIF2B4 GSDMD COA5 B4GALT6 CRMP1 FLT1 FOXR2 SSBP4 HPCAL1 HAS2 PIK3R6
RSPH3 PDCL ZNF558 GDNF ZCCHC10 SIRT6 MSL2 PPP1R3B AMPD3 CD300A CYP1A2 ACP2 LINC02906 PNPLA1 CGAS FBXO36 HNRNPM SHLD2 PLEKHG5 KCNA5 FYB1 GUCA1C S100A3 MAP3K2 TBCCD1
CIDEA RUBCN HJV TAF9B AQP12A TNNC1 LRBA SLC4A3 MLF1 SLCO4C1 CBLC RLN2 PHLDB1 EIF4E2 RAB32 LIN28A HNRNPCL3 STK3 SRCAP-AS1 ZNF268 RAB7A GLS2 SEC14L1 MAPKAPK3 ATAT1
DNAAF19 ACBD4 CREM NELFA ABAT RPUSD1 PGAM5 RAC3 PKIA PPP2R1B BDKRB2 ARNT2 TLR5 RBPMS2 SRCIN1 FAM81A STIP1 JUN EBAG9 PRKAG2 CERS6 HOXD8 MAGED1 SDHB NCOR2
DBI RPN1 ZNF577 AGRN CALCOCO2 ADAMTS13 HERC1 HHEX C5orf46 NPS MDFIC NRAP CCDC177 HSF5 CA8 MAST4 ACTL6B SRRT YRDC SUPT20HL1 ADAM7 AK3 MYO18A SBSPON ARSD
PCBD2 MIXL1 MUC15 PCDHB14 OSBP2 PMS1 PSKH1 PHF1 CYTH3 GIPC2 TUBB6 CDKL3 ZNF80 GREB1L OR4D1 MAPK12 PTAR1 SOCS7 KANSL1L TNS3 KGD4 GCNT1 MTHFSD NPBWR1 SAMD3
RHOH FXR1 TGIF1 PRICKLE4 FN1 RASL10A FOSB SEPTIN5 PDC TNIP2 CDC7 MTG1 GABRA1 AGL DENND6B XRRA1 MYNN ARHGAP26 ZNF672 ABCA13 PRR18 KCNAB2 WNK3 H4C15 LNX2
ZIC5 APLP2 YTHDF3 SLCO2B1 HDAC9 LCE1A ALB ZNF749 SZT2 STX7 ZC3H3 FAABTP ADGRB2 FSD1 SHCBP1L CLDN7 CREB3 TPRKB HRH4 PHACTR4 ARL4A GTF2H1 PCK2 TDRD9 ARHGAP45
TMEM9 NTSR1 PNMA8A HDGFL3 LCP1 C22orf46P KCNIP3 BRK1 EPHB6 NDUFS1 ADAMTS9 THSD7A CD9 RPL15 VIPR1 NPPA FANCF MEIS2 RBM17 SHH EML5 CCDC38 PRAC2 EFCAB11 SPNS2
MEP1B CNPY4 PTGS2 MS4A4A CBLL1 TCF23 TAS2R39 WFIKKN1 IGF2BP3 KCNK2 ACADL ZBTB20 OR2M2 CD164 ZNF750 EEF1A2 SMC3 TRHDE IFIH1 PATJ CDK10 KRT39 UBE2V2 PIP4K2A ASB14
DLGAP4 PNPLA6 CCDC9B KCNJ15 CHMP2A TAS2R10 ZNF701 ECHDC3 ATP13A1 ZNF207 FGF8 G3BP2 TMC6 CDX1 OR12D3 SEC11C ZNF48 MAG RPL8 CKLF-CMTM1 PDCD2L URI1 MFGE8 UNC13B MPP2
TOP1MT ZNF878 VAT1L ARHGAP18 NAA20 LONRF3 CTSS SLCO5A1 IZUMO1 OR5V1 AFDN ZNF706 ACTR6 ISOC2 TANC2 H6PD AXL PDE6H ACSL1 CTNNBIP1 KBTBD2 RGPD8 PCDHA5 DIXDC1 TFEC
H3C3 HR AP1M1 ASRGL1 ZNF154 KIFBP SAFB KCTD9 TIMCC CFAP70 FASN MRE11 PRRT2 ROR1 SGPL1 COBL HEMGN HABP2 CYP1A1 RALGAPB ZNF709 FBXO44 VANGL1 TYMSOS EBF3
RGS7 ZNRF4 RTL6 LTB4R2 IDE NCOA2 RAB11A CCDC124 L1CAM DMD TTL NACC1 ARID5B PPM1N CXCL5 CCL26 ADGRE2 GGNBP2 EXOC3-AS1 PRRG3 MXD3 DCST2 MED7 C19orf81 XKR9
HDDC3 FAM3A HEPACAM2 DPYSL2 KCNA2 EPN1 VPS50 TOP6BL ARMCX4 FAM110A RAX2 TRIM24 DLX4 TECTA GSDMC SPPL2C DPEP2NB CST5 CATSPERQ PGR PRELID2 OR52A1 CST3 TEX19 RXFP3
KCNK5 MPRIP PSMC3IP RPS27A RABAC1 BTG1 GBA1 RDH10 KDM4E ZNF324B RNPS1 ZFYVE19 LARP7 OR52B4 CC2D2A PDZK1IP1 GK TMEM231 DUSP1 ACSS2 NUP210 FADS2 CD2 BHMT METTL16
BCL2L14 RBBP4 PNPLA8 IAH1 TJP2 IFIT5 CDC14B SRP9 DCD ZMAT4 IDH1 GTF2E1 BTNL8 CDK9 DOK3 CLCNKB PAICS SECTM1 CES1 CLIC1 XAF1 FBXW2 CPB2 PCDHA1 PLET1
PRKRA TYRO3 IKZF4 NANOS2 RGS17 DNAJC6 ODAD2 THBS1 MS4A10 SIK1 ATP7B

Cells: BxPC-3 (Pancreatic Adenocarcinoma Cell Line)
Setup: Drug Exposure, 14 Days, Gemcitabine 25.0 nM
Phenotype: response to chemicals
